# ZnF4 Thymus Knockout GSE32190

Organism: Mus musculus
Source: Enrichr library RNA-Seq Disease Gene and Drug Signatures from GEO
Set type: genes differentially expressed between conditions of a GEO RNA-seq study
Resource: http://www.ncbi.nlm.nih.gov/geo/

Up-regulated or higher (499):
Bltp2 Brd10 9930111J21Rik2 Aak1 Abca1 Abcb9 Ablim1 Abr Actg1 Actn1 Actn4 Adam12 Adam19 Adar Adcy7 Adgre5 Ago2 Ahnak AI314180 Akap9 Akna Aldh3a2 Alox15 Ankfy1 Ankhd1
Ankrd17 Anxa6 Apobec3 Arhgap21 Arhgap31 Arhgef2 Arid2 Arsi Ash1l Atl3 Atn1 Atp1a1 Atp2a2 Atp2b1 Atp6v0a2 Atp8a1 Atrx B2m B4galnt1 Bach1 Bach2 Baz1b BC005537 Bcl9l Birc6
Bod1l C4b Cacng4 Calr Canx Card6 Cblb Cbx6 Ccar1 Ccdc88a Ccnd2 Ccr7 Cd28 Cd3d Cd3e Cd3g Cd53 Cd82 Cdk6 Cdon Celf2 Cep350 Chd3 Chd4 Chd7
Chd8 Cldn4 Clip1 Cltc Cmah Cnn2 Cnot1 Cnot6l AIM1 Csnk1a1 Csnk2a1 Ctdsp2 Ctnna1 Ctnnd1 Ctsb Cux1 Cyfip1 Cyfip2 Cyth4 Cytip Nopchap1 Dapk1 Ddb1 Ddx6 Dek
Dgkg Dnmt3a Dntt Dock1 Dst Dtx3l Dusp11 Eef1a1 Eef1g Eef2 Eeig1 Eif2ak2 Eif3a Eif3c Eif3f Eif4b Eif5b Elf4 Emsy Eno1 Eprs1 Erap1 Erdr1x Etv6 Evc
Fam168a Flna Fn1 Foxk1 Foxo1 Foxp1 Foxp4 Frmd8 Fryl Fyn Tbrg1 G3bp1 Galnt10 Galnt6 Gbp2 Gbp9 Ggta1 Gimap4 Glg1 Gm10288 Gm17131 Zbed6 Gm42927 Ifi206 Rps7-ps3
Gvin4 Gm9385 Gm9794 Gnas Golgb1 Gprin3 Gramd1b Gria2 H1f0 H2-D1 H2-K1 H2-Q4 H2-Q7 Hba-a1 Hba-a2 Hbb-bs Hbb-bt Hdgfl3 Hdlbp Helz Herc1 Hipk3 Hivep1 Hivep2 Hivep3
Hjurp Hsdl1 Hsp90aa1 Hsp90ab1 Hsp90b1 Hspa5 Huwe1 Ifi203 Ifi47 Ifit1 Ift80 Igf1r Igf2r Igfbp4 Ighm Igsf3 Igtp Iigp1 Ikbke Ikzf1 Ikzf2 Ikzf3 Ikzf4 Il27ra Il2rb
Il6ra Il6st Il7r Inpp4b Ipcef1 Ipo5 Iqgap1 Irf4 Irf9 Irgm1 Itga6 Itgae Itgb1 Itgb3 Itpr2 Jak1 Kansl1l Kbtbd11 Kcnh2 Kdm2a Kdm5a Klf3 Klf6 Klhl24 Kmt2a
Kmt2c Kmt2e Laptm4b Larp1 Larp4b Lars2 Lasp1 Lcp1 Ldlrad3 Ldlrap1 Lef1 Lgals3bp Lrig1 Lrp1 Ltb Ly6e Lyz2 Macf1 Madd Maged1 Mbnl1 Mbp Mbtps1 Mdn1 Mga
Mgst2 Mia2 Mib1 Mical3 Mid1 Mink1 Mki67 Mlec Mllt3 Mmp14 Mndal Ms4a4b Ms4a6b mt-Atp6 mt-Co1 mt-Co2 mt-Cytb mt-Nd1 mt-Nd2 mt-Nd4 mt-Nd4l mt-Nd5 mt-Nd6 Mtdh Mvb12b
Mycbp2 Myh10 Myo10 Naa15 Nap1l1 Ncoa2 Ncoa7 Ncor1 Ndst1 Nek7 Nfat5 Nfkb1 Nin Nipbl Nktr Nlrc5 Noct Notch1 Npm1 Nrgn Nrp1 Nrp2 Nsa2 Nsd1 Nucb1
Nucleolin Nup153 Oasl2 Oxct1 Pabpc1 Pag1 Papola Parp14 Patz1 Pbrm1 Pcdhgc3 Pcnx1 Pde3b Pdia3 Phgdh Phip Phlda1 Pik3cd Pml Ppp1r16b Ppp1r9b Prg4 Prkch Prpf40a Prpf8
Prrc2b Ptbp3 Pten Ptgfrn Ptp4a2 Ptpn14 Ptpn7 Ptprc Pum2 Purb Ifi208 Qser1 Rab11fip4 Rab8b Ranbp2 Rap1gds1 Rapgef6 Rasa3 Rasgrp4 Rbbp6 Rbm25 Rere Rgs10 Rif1 Rigi
Rin3 Rnf213 Rock2 RP24-560O24 Rpl10 Rpl10a Rpl14 Rpl21 Rpl23 Rpl27-ps3 Rpl3 Rpl4 Rpl6 Rpl7 Rplp0 Rps11 Rps14 Rps2 Rps23 Rps24 Rps3 Rps3a1 Rps4x Rps6-ps4 Rps6ka3
Rps8 Rpsa Rpsa-ps10 Rrbp1 Runx1 S1pr1 Scaf11 Scd2 Scn4b Sec14l1 Sec62 Selenop Sema4a Sesn3 Setd5 Setd7 Setx Sh3kbp1 Shisa5 Skil Slc26a2 Slc38a6 Slc5a9 Slc7a11 Slfn1
Slfn2 Slfn5 Slfn8 Slfn9 Smc4 Smc6 Smchd1 Soat1 Son Sorl1 Sort1 Sp1 Spata13 Spata6 Srgap2 Srrm2 Ssh2 St3gal1 St6gal1 St8sia1 Stag2 Stat1 Stat3 Stk10 Stk4
Stt3b Sun2 Svil Syt13 Syt14 Tagln2 Tanc1 Tap1 Tapbp Tbc1d4 Tbl1x Tcf20 Tcf4 Tcof1 Tecpr1 Tgfbr2 Tgtp1 Tgtp2 Thoc2 Tiam1 Tmcc1 Tmcc3 Tmem176a Tmem176b Tmem64
Tnfrsf1b Tnfrsf8 Tnip1 Tnks2 Tnpo1 Tnpo3 Tnrc6a Tns3 Top1 Tpr Tpt1 Tpt1-ps3 Trim12c Trim25 Trim30a Trip12 Trp53i11 Trps1 Tshz1 Ttc3 Tulp3 Tut4 Txnip U2surp Uaca
Ube2r2 Ube3a Ubn2 Usp34 Usp9x Utp25 Utrn Vim Wdr26 Wls Wnk1 Wscd1 Xiap Ypel2 Zbtb20 Zbtb7a Zfp217 Zfp281 Zfp36l1 Zfp36l2 Zfp704 Zfp91 Zmiz1 Zfp638

Down-regulated or lower (496):
Abtb2, Acap1, Acin1, Actb, Ada, Aff1, Agfg2, AI467606, Akap13, Akt1, Alyref, Anapc5, Ano6, Anp32e, Anxa2, Apbb1ip, Aqp11, Arf1, Arhgap4, Arhgap45, Arhgdia, Arhgdib, Arhgef1, Arid1a, Arl5c,
Arpc2, Arpc3, Arpp21, Atf4, Atl2, Atp2a3, Atp5f1b, Atp5mg, Atp6v0c, Baz2a, Bcl11b, Bcl2l1, Bcl6, Brd2, Btg2, Bub3, Cacna1e, Calm2, Calm3, Camk4, Cap1, Carmil2, Cbl, Ccdc88b, Ccm2,
Ccnd3, Ccng2, Ccr9, Cd164, Cd2, Cd247, Cd4, Cd52, Cd8a, Cd8b1, Cdc37, Cdca7, Cdh24, Cdk17, Cdk2, Cdkn1b, Cdkn2d, Cdv3, Cep85, Cerk, Cers6, Cfl1, Chd9, Cherp, Chfr,
Chmp1b, Chst10, Clic1, Clk1, Clk3, Cnn3, Cnot2, Coro1a, Cox6a1, Cox6b1, Cpt1a, Crebbp, Crip1, Crlf3, Csnk1e, Csrnp1, Csrp1, Ctbp1, Ctcf, Ctsd, Ctsl, Cxcr4, Cyb5a, Dazap2, Dck,
Dclk2, Ddx17, Ddx39b, Ddx3x, Ddx5, Ddx54, Def6, Dgka, Dgkd, Dhrs3, Diaph1, Dnai4, Dnajc15, Dnm2, Dnmt1, Dock2, Dynlrb1, Dzip1, E2f2, E2f4, Eaf1, Edem1, Ehmt2, Eif4a1, Eif4a3,
Eif4e3, Eif4g2, Eif4h, Elf1, Emg1, Endou, Entr1, Epb41, Epsti1, Ets2, Ewsr1, Ezh2, Ezr, F13a1, Fam107b, Fam117a, Fam168b, Fam193b, Fam78a, Fau, Fbxl12, Fbxl14, Fcho1, Fermt3, Fkbp1a,
Fkbp8, Fli1, Fnbp1, Ftl1, Fus, Gapdh, Gbp4, Gbp8, Gdi1, Gins2, Git2, Glcci1, Glul, Gm10132, Atp6-ps, Gm12435, Gm12715, Gm15427, Hectd4, Gm21596, Gm28437, Gm29216, Gm45062, Gm4617, Gm5148,
Gm7336, Gmfg, Gnai2, Gnb2, Gramd1a, Grk2, Grk6, Gse1, Gsk3a, Gsn, Gtf2ird1, H2-Q2, H2az1, H2az2, H3f3a, H3f3b, H6pd, Hacl2, Hcfc1, Hdac1, Hdac7, Hipk1, Hmga1, Hmgb1, Hmgb2,
Hmgn2, Hnrnpa0, Hnrnpa1, Hnrnpa2b1, Hnrnpab, Hnrnpdl, Hnrnpf, Hnrnph1, Hnrnpk, Hnrnpl, Hnrnpm, Hnrnpu, Hnrnpul1, Hp1bp3, Hs6st1, Idh2, Ifngr1, Il16, Il4ra, Impdh1, Inpp5d, Itga4, Itgal, Itm2a, Jpt1,
Jund, Jup, Khdrbs1, Kidins220, Kif21b, Kmt2b, Laptm5, Lat, Lck, Ldb1, Ldhb, Leng8, Lig4, Lmnb1, Lrch4, Lrp10, Lsp1, Ly6d, Macroh2a1, Mad1l1, Map4, Map4k2, Marcks, Mark2, Mast3,
Maz, Mbd2, Mcm2, Mcm5, Mcm7, Mdh2, Med13l, Med15, Mef2d, Mgat1, Mgat5, Midn, Mier1, Miga1, Mns1, Morf4l1, Mprip, mt-Co3, Mxd4, Myb, Myh9, Myl12a, Myl12b, Myl6, Myo1g,
Nbeal2, Ncapd2, Ndrg3, Nebl, Nfatc3, Nherf1, Nono, Npc2, Nsg2, Nxf1, Nyap1, Oaz1, Orai2, Ostm1, Otud5, Pcbp2, Pcna, Pdcd4, Pdk1, Pdlim1, Pfn1, Phf2, Pkm, Pld3, Plekhg2,
Plxnd1, Pnn, Pou6f1, Ppia, Ppm1h, Ppp1r14b, Ppp1r3b, Ppp2ca, Ppp6r1, Prelid1, Prep, Prex1, Prrt1, Psap, Psd4, Pstpip1, Ptbp1, Ptma, Ptp4a3, Ptpra, Ptprcap, Ptprf, Ptprs, Rab5c, Rac2,
Rad21, Rag1, Rag2, Rai1, Raly, Rara, Rasal3, Rasgrp1, Raver1, Rbbp4, Rbm38, Rbmx, Rcsd1, Rexo1, Rgs14, Rhoh, Ripor1, Rmnd5a, Rnf145, Rnf157, Rnf167, Rorc, Rpa1, Rpl10a-ps1, Rpl11,
Rpl12, Rpl17, Rpl18a, Rpl26, Rpl27, Rpl27a, Rpl29, Rpl31, Rpl36a, Rpl39, Rpl41, Rpl8, Rplp1, Rps10, Rps12, Rps13, Rps15, Rps15a, Rps17, Rps23-ps1, Rps26, Rps27, Rps28, Rps29, Rps6,
Rps7, Rps9, Rrm2, Rrp1, Rsrp1, Rtn3, Safb, Saraf, Sash3, Satb1, Sbf1, Scrib, Selplg, Sema4d, Serf2, Serinc5, Sf1, Sh2d1a, Sh3bgrl3, Sin3b, Sipa1, Skap1, Skp1, Sla, Slamf6,
Slc15a2, Slc16a1, Slc16a5, Slc25a5, Slc38a1, Slc43a2, Slc44a2, Slc6a19, Smarca4, Smarcc2, Smarcd2, Smarce1, Snrnp70, Spint2, Srrt, Srsf2, Srsf3, Srsf5, Srsf6, Ssbp2, Stat5b, Stk38, Stmn1, Sumo2, Supt5,
Surf4, Tagap1, Tapt1, Tbc1d10c, Tcf3, Tcf7, Tespa1, Themis, Thy1, Tle5, Tlk1, Tln1, Tmc8, Tmem151b, Tmem259, Tmsb4x, Tnfaip8, Tnk2, Tns1, Tox, Tpm3, Tprg1l, Tra2b, Trac, Traf4,
Trbc1, Trib2, Trim11, Trim24, Trim28, Trp53inp1, Trpc4ap, Trpv2, Tsc22d4, Tuba1a, Tuba1b, Tubb5, Tubb2a, Tubb2b, Tubb4b, Txn1, U2af2, Uba52, Ubald2, Ubb, Ubc, Ube2i, Ube2s, Ubl5, Ubqln1,
Uhrf1, Uimc1, Unc5cl, Usp3, Uspl1, Vamp1, Wbp11, Wbp2, Wdr1, Wdr12, Whrn, Xrcc6, Ywhae, Ywhah, Ywhaz, Zbed4, Zeb1, Zfp207, Zfp335, Zfp36, Znrf1

Study: GSE32190
